# LJP007 A549 24H-A66-10

Organism: Homo sapiens
Source: Enrichr library LINCS L1000 Chem Pert
Set type: genes differentially expressed after treatment with a drug or compound
Resource: https://clue.io/

Up-regulated or higher (12):
ANXA4 CFB CRABP1 DUSP6 GNAI1 LMO3 SELENOP SERPINA1 SKAP2 TFPI TMT1A TOR1A

Down-regulated or lower (2):
- H1-0 (H1.0 linker histone)
- COL15A1 (collagen type XV alpha 1 chain)
